Set: GPR151 knockdown 96h HA1E
Species: Homo sapiens
Database: Enrichr library L1000 Kinase and GPCR Perturbations
Set type: genes differentially expressed after knockdown, knockout, mutation or overexpression of the named gene
Resource: https://clue.io/

Up-regulated or higher (300):
LPCAT4 RGS7 TSPO2 DIRAS3 EXOSC5 YARS1 HOXB8 EEF1A1 MST1L TNIP3 CNOT8 CAV3 RPS25 ANGPT4 INE1 MYL10 RAB28 CCDC57 PDCD1 BRD4 RPL24 LOXL2 OR3A2 CCDC22 PWP2
FUBP1 SYN2 NUDT13 CCR1 SNRPB2 USE1 XRCC4 GATB PAK1 RPS3A MANBA POU3F4 SLC43A3 MUS81 WIPI1 LIMD2 MYOG TNKS BIN3-IT1 KCNJ14 ZC3H11A APAF1 VPS41 TCP10L SCN9A
ZBTB25 TFEB MYO15A KHDRBS1 TNS2 ZMAT5 MTHFR RAPSN ROBO4 LRRC19 AVL9 LIG4 UFL1 ZNF778 KIFC3 VCPKMT CUL7 ZNF227 PPAN SDK2 BFSP1 TYW1 LMTK2 DPH5 LYRM9
IFNA2 PRAMEF11 AIM2 RPL9 RAP1GAP SNAI1 ANKRD12 SPP2 PA2G4 RNF121 RPL17 BCL3 PRPF39 ACAN RGR STAT3 DEPDC1 SEPTIN11 RNASEL GRIA3 PDGFA APOBR IRF3 ZXDC RPL7A
CUL9 GPN3 SACK1E DGCR6L COQ8A KDM4C ERCC8 UBE2K ATXN3 CXCR1 PLAAT1 GSTM2 POLR3G PHF2 ZKSCAN5 RPS7 GAD1 TRAPPC10 PIKFYVE BRD1 KLHL29 PSMB8 PAX3 LOC441601 AAK1
SERGEF H3C10 WDR25 IRAK4 NMUR1 MTHFD2L CDC25C SLC49A3 EMC8 SH2D3C ZCCHC4 ARMH3 DCAF13 MKRN7P C2orf42 SBNO2 SEC24D POMT2 PRKCQ CD226 FPGT RPL6 PGM5 PGAP1 LY6G6E
SIGLEC8 NR1I3 CXXC4 CLCN5 MFF TMPRSS6 CNTN2 DLK2 GABARAPL3 RPL27 PHKG1 NAAA BEST1 FBXL8 SMIM7 ELMO3 CYP1B1 GIPR MKNK2 CCNO CEP135 GEMIN7 BTN2A3P EYA3 ZNF34
LZTFL1 TPT1 CLDN11 RIOK2 DHRS9 SEMA6B RARB MRTFA BRD7 IL18BP PDCL FOCAD PRKD1 KANK3 KIT LTB4R2 EED ZFTRAF1 EPB41L5 STRA6 CRACDL FOXD3 RPS18 PLA2G3 DHX34
TMEM209 LINC00472 RAX AGAP2 CASP9 TREH HNRNPUL1 RPS10 INPP5K ZNF419 SSX3 NUP153 MFAP1 NUMA1 C22orf31 YTHDC1 CPNE6 RLBP1 ZBTB38 ATG10 KCNQ3 TPM2 TSKS ERBB3 AADAC
TNFSF11 POLA2 RPL41 ARHGAP12 CLIC2 POLRMT NR5A1 ACTL7A EDN2 C5AR2 NDUFA8 PRLH CREBZF LARP1 CRYGA TRMT13 L3MBTL1 COL19A1 MARCHF5 USP6 LRPPRC H2BC15 CBX7 GVINP1 PPM1A
ZMYM1 LIM2 FMO6P DGKB SLC34A1 PRPF8 NSD3 NCAPH2 SLC24A1 MED9 GPR161 GNB1L MLH3 CCDC59 CARD9 BCAP29 COX4I1 CEP152 MAPK11 SCAI RBM26 SCO2 MSR1 FAM76A SLC5A2
TBK1 NLRP1 FARS2 RAB33A NDUFAF7 ARSA RPL34 POLR1F TCP11L1 GAPDH CBL ANKMY1 TAF1 ZNF518A GNB5 PHEX EWSR1 TEC CYTIP PMPCB HOXA2 ASCC3 ZWINT CTBP2 TAS2R14

Down-regulated or lower (300):
ACOXL, ADAM8, ADRA2B, AGBL2, AMIGO2, ANXA2, ANXA2P3, AOC4P, APC2, APPBP2, AQP7, AQR, ARHGEF4, ARMC7, ARSL, BCAN, BHLHE41, BMP1, BMPR1B, BORCS8, BTC, C13ORF41, CA5A, CACNB3, CACNG4,
CALM1, CALR, CAPNS1, CCDC92, CCN1, CCN2, CCT5, CD44, CDC73, CDK18, CDX4, CENPB, CFAP46, CHRNA3, CLSTN3, CNGB3, CNN1, CORIN, CPTP, CRX, CRYGC, CSRP1, CTIF, CUTC, CYP1A2,
DBN1, DDAH1, DDX23, DDX43, DENND5B, DIAPH1, DICER1, DNAJC17, DNAJC22, DNAJC6, DNASE2B, DOCK6, DOK2, DPF3, DUSP3, DUX4L8, DYNC1LI2, ECEL1, EFNB1, EIF4EBP2, ELAVL3, ELAVL4, ELOVL1, EML1, EPHA2,
ETV1, EZR, FAT2, FCAR, FCN3, FETUB, FGF18, FKBP1A, FKBP4, FN1, FOXE1, FRMD4B, FUT5, FUT9, GAGE1, GAL, GAL3ST1, GDAP1L1, GNAS, GNAT1, GPATCH4, GRK2, GSPT1, GUCA1A, HACD3,
HAGH, HLA-DRB6, IFNA6, IL6R, INTS6, IST1, ITFG1, ITGA6, ITGA9, JAG2, KCNA6, KCNH6, KDM1A, KDM8, KIAA0040, KIAA0485, KIF3C, KLK14, KMT5B, KRT2, KRT24, KRT81, KRTAP4-7, LAMA5, LCE2B,
LIMS2, LINC01565, LOC100127972, LOC440792, LOC79999, LORICRIN, LPA, M6PR, MAB21L4, MAPK8IP2, MAST2, MDM4, MFSD1, MIR622, MNX1, MTSS2, NABP1, NADK, NCOA2, NDUFA9, NEFH, NF2, NIN, NME1, NOP14-AS1,
NOVA2, NPPC, NPR2, NPTX1, NRG2, NXN, OCM2, OLFML1, ONECUT2, OR12D2, OR1F2P, OR2F1, OR3A1, OS9, OSBPL10, OSBPL11, PACS2, PAK2, PAWR, PAX9, PBOV1, PCDH1, PCSK6, PDE7B, PELO,
PGRMC1, PICALM, PIK3CG, PKNOX2, PLEKHM1, PNPLA3, POGLUT2, POLR3F, POU6F2, PPP1R2, PPP1R3D, PRAF2, PRIM1, PRORP, PRPH, PRRC1, PSEN2, PSMD1, PSMF1, PTCD1, PTDSS2, PUF60, PXDC1, RAD51D, RAMP2,
RAN, RANBP10, RBL2, REEP2, REM1, RFPL3, RGS11, RHOF, RIMS1, RNF146, RNF208, RNF5, RNPEPL1, RPLP2, RSU1, S1PR4, SBSPON, SCAP, SCGB1D2, SCN7A, SDC1, SDHA, SDHAP1, SEMA3F, SETBP1,
SH3TC2, SIRT2, SKIC3, SLC12A7, SLC1A6, SLC28A1, SLC35C1, SMAD4, SMAD9, SMARCC1, SPTBN5, SRPK1, STMN3, STX2, SUPT7L, SYNGR1, SYNGR2, TACR1, TBC1D29P, TBC1D2B, TBKBP1, TET3, TEX2, TEX41, TFDP1,
TINF2, TLCD3A, TLE2, TLX2, TMCC1, TMEM121, TMEM248, TMSB15A, TOP3A, TP53BP1, TPM1, TPPP, TRAK2, TRIM10, TRPM1, TSPAN2, TUB, TUBA1A, TXNL4A, TYRO3, UBASH3A, UBE4B, ULBP1, UPF3A, URGCP,
USP49, VDAC1, VGLL3, VPREB1, VSX1, WDR33, WDR4, WDR83OS, WTAP, YIF1B, YIPF3, YWHAH, ZBTB22, ZBTB39, ZC3HAV1, ZKSCAN7, ZMYM6, ZNF426, ZNF440, ZNF671, ZPR1P1, ZSCAN16, ZSWIM1, ZXDB, ZYX
